CPC015 A549 24H-indole-3-carbinol-10.0
Homo sapiens, Enrichr library LINCS L1000 Chem Pert

Set type: genes differentially expressed after treatment with a drug or compound
Resource: https://clue.io/

Up-regulated or higher (34):
AMDHD2, ASB4, BTBD7, IFNA2, ARL6IP4, CTRB2, BABAM2, BRCA1, KCNF1, AOX1, ATRX, CYP2J2, ADAM10, XPNPEP1, ABHD2, VIPAS39, ATXN7L1, MBNL1, DHX29, IL21R, TNFRSF4, ZNF287, CLTB, DOCK9, OTOF,
ITGB5, DUSP7, CTBP2, CRB1, CD40, SPATA6, APBB2, BAZ2A, CCDC93

Down-regulated or lower (82):
- ABCA5 (ATP binding cassette subfamily A member 5)
- ABCC6 (ATP binding cassette subfamily C member 6)
- ACSF2 (acyl-CoA synthetase family member 2)
- ADSL (adenylosuccinate lyase)
- AGK (acylglycerol kinase)
- AGPAT1 (1-acylglycerol-3-phosphate O-acyltransferase 1)
- ALMS1 (ALMS1 centrosome and basal body associated protein)
- ANK1 (ankyrin 1)
- APMAP (adipocyte plasma membrane associated protein)
- ARHGEF18 (Rho/Rac guanine nucleotide exchange factor 18)
- ATP1B1 (ATPase Na+/K+ transporting subunit beta 1)
- ATP5F1D (ATP synthase F1 subunit delta)
- ATXN10 (ataxin 10)
- B4GALT7 (beta-1,4-galactosyltransferase 7)
- BIRC3 (baculoviral IAP repeat containing 3)
- BMAL1 (basic helix-loop-helix ARNT like 1)
- BNIP3 (BCL2 interacting protein 3)
- BTD (biotinidase)
- BTF3P11 (basic transcription factor 3 pseudogene 11)
- C6orf62 (chromosome 6 open reading frame 62)
- CALU (calumenin)
- CAPRIN1 (cell cycle associated protein 1)
- CASP1 (caspase 1)
- CD7 (CD7 molecule)
- CILP (cartilage intermediate layer protein)
- CMAS (cytidine monophosphate N-acetylneuraminic acid synthetase)
- COLGALT2 (collagen beta(1-O)galactosyltransferase 2)
- CPNE3 (copine 3)
- DCAF11 (DDB1 and CUL4 associated factor 11)
- DDX27 (DEAD-box helicase 27)
- DKK3 (dickkopf Wnt signaling pathway inhibitor 3)
- DMWD (DM1 locus, WD repeat containing)
- DNAH3 (dynein axonemal heavy chain 3)
- DPT (dermatopontin)
- EPM2A (EPM2A glucan phosphatase, laforin)
- EYA2 (EYA transcriptional coactivator and phosphatase 2)
- FBXO9 (F-box protein 9)
- FERMT2 (FERM domain containing kindlin 2)
- GUF1 (GTP binding elongation factor GUF1)
- HDC (histidine decarboxylase)
- HMGCR (3-hydroxy-3-methylglutaryl-CoA reductase)
- HMOX1 (heme oxygenase 1)
- HOXB8 (homeobox B8)
- HUNK (hormonally up-regulated Neu-associated kinase)
- HUS1 (HUS1 checkpoint clamp component)
- IL17RC (interleukin 17 receptor C)
- IL6ST (interleukin 6 cytokine family signal transducer)
- ITCH (itchy E3 ubiquitin protein ligase)
- ITGA8 (integrin subunit alpha 8)
- ITGB4 (integrin subunit beta 4)
- KAT8 (lysine acetyltransferase 8)
- KCND2 (potassium voltage-gated channel subfamily D member 2)
- KCNJ16 (potassium inwardly rectifying channel subfamily J member 16)
- KDM4B (lysine demethylase 4B)
- KDR (kinase insert domain receptor)
- KIF1C (kinesin family member 1C)
- KIR3DL1 (killer cell immunoglobulin like receptor, three Ig domains and long cytoplasmic tail 1)
- KLHL26 (kelch like family member 26)
- LIN7A (lin-7 cell polarity scaffold A)
- NALF2 (NALCN channel auxiliary factor 2)
- NEU2 (neuraminidase 2)
- NOX4 (NADPH oxidase 4)
- NPFFR1 (neuropeptide FF receptor 1)
- NR3C1 (nuclear receptor subfamily 3 group C member 1)
- NR3C2 (nuclear receptor subfamily 3 group C member 2)
- NR4A3 (nuclear receptor subfamily 4 group A member 3)
- NSUN6 (NOP2/Sun RNA methyltransferase 6)
- NTRK2 (neurotrophic receptor tyrosine kinase 2)
- PLPBP (pyridoxal phosphate binding protein)
- PRDM5 (PR/SET domain 5)
- PRKACA (protein kinase cAMP-activated catalytic subunit alpha)
- PRKCI (protein kinase C iota)
- RELB (RELB proto-oncogene, NF-kB subunit)
- SYNRG (synergin gamma)
- TADA3 (transcriptional adaptor 3)
- TCFL5 (transcription factor like 5)
- TMEM230 (transmembrane protein 230)
- TRPM3 (transient receptor potential cation channel subfamily M member 3)
- UBE3C (ubiquitin protein ligase E3C)
- XK (X-linked Kx blood group antigen, Kell and VPS13A binding protein)
- XPNPEP2 (X-prolyl aminopeptidase 2)
- ZNF83 (zinc finger protein 83)
